Organism: Homo sapiens
Source: Enrichr library LINCS L1000 Chem Pert
Set type: genes differentially expressed after treatment with a drug or compound
Resource: https://clue.io/

Up-regulated or higher (59):
DCAF11, ADCY2, RRP8, EZH1, CRY2, GTSE1, ATG9A, C5, ADM, COL1A1, CCNA2, PRKAG2, CFH, EPOR, CPA4, CYP2R1, CBLL1, ERLIN1, DTX3, ANKRD12, EDA, H2BC8, AKT1, CDH3, AKR1C2,
BUB1, IGFBP1, ADH5, SNCA, ASRGL1, ACAN, EP300, ELK4, PPP2R3C, SMC1A, MNAT1, UBQLN2, AHR, C2CD5, CDHR1, DSP, CACNB2, ARG2, HSD17B11, CHRNG, PKP3, CD81, CLN3, JUN, CROCC,
DNMT3L, CGGBP1, DARS1, MAIP1, ASCL3, RBM15B, CHEK1, GRM4, ADCYAP1

Down-regulated or lower (25):
- ACTR5 (actin related protein 5)
- AHCYL2 (adenosylhomocysteinase like 2)
- ATP8B4 (ATPase phospholipid transporting 8B4 (putative))
- ATRX (ATRX chromatin remodeler)
- AXIN1 (axin 1)
- BABAM2 (BRISC and BRCA1 A complex member 2)
- BCAR3 (BCAR3 adaptor protein, NSP family member)
- CCT5 (chaperonin containing TCP1 subunit 5)
- DAXX (death domain associated protein)
- DTNB (dystrobrevin beta)
- EED (embryonic ectoderm development)
- ESRRA (estrogen related receptor alpha)
- FBN1 (fibrillin 1)
- GOLGA2 (golgin A2)
- HCG4B (HLA complex group 4B)
- KCNS3 (potassium voltage-gated channel modifier subfamily S member 3)
- KIFBP (kinesin family binding protein)
- MYCBP (MYC binding protein)
- OXCT1 (3-oxoacid CoA-transferase 1)
- PMS2P5 (PMS1 homolog 2, mismatch repair system component pseudogene 5)
- PRKACA (protein kinase cAMP-activated catalytic subunit alpha)
- SERPINA6 (serpin family A member 6)
- SPAG7 (sperm associated antigen 7)
- STAT5B (signal transducer and activator of transcription 5B)
- WASF3 (WASP family member 3)

Set: CPC014 PC3 24H-gr-237-10.0
